Organism: Homo sapiens
Source: Enrichr library LINCS L1000 Chem Pert
Set type: genes differentially expressed after treatment with a drug or compound
Resource: https://clue.io/

Up-regulated or higher (87):
A1CF, ADSL, AGO2, AK2, AKR1C3, ALDH18A1, AMDHD2, APBA1, APOE, APOOL, AQP1, ARHGAP33, ARHGAP35, ARID5B, ARL6IP1, ART1, ASMT, ATP11A, ATP2B3, ATP5F1D, BCLAF1, BCR, BTG3, CARMIL1, CBX3,
CCDC59, CCND2, CCR9, CD44, CD59, CDC27, CDKN1C, CERS4, CHMP1B, CLDN7, CLINT1, COL4A3, CPS1, CYSLTR2, DCAF11, DEPDC5, DHRS7, DUSP5, EMC7, EN1, ESR1, FAIM, FAM149B1, FERMT2, FOXC2,
FZD3, GABRB3, GLP2R, GTF2H2B, GYS1, HNF4G, IFT122, ITGB3, ITM2B, JPT2, KIF18B, KXD1, LAP3, LOXL3, NFX1, NPHP4, NR2F6, PAN2, PHKB, PMP22, PMPCA, PNLIPRP2, POLR1C, RAB3GAP2, RARB,
RFC2, SH3BP5, SMNDC1, ST3GAL6, SYK, TMCO1, UBQLN2, UTP14A, VPS26C, XBP1, ZNF365, ZNF83

Down-regulated or lower (12):
- FEV (FEV transcription factor, ETS family member)
- GALE (UDP-galactose-4-epimerase)
- AP2S1 (adaptor related protein complex 2 subunit sigma 1)
- DNAJC6 (DnaJ heat shock protein family (Hsp40) member C6)
- GRK3 (G protein-coupled receptor kinase 3)
- ERG28 (ergosterol biosynthesis 28 homolog)
- CDC14A (cell division cycle 14A)
- DDX19A (DEAD-box helicase 19A)
- CALM1 (calmodulin 1)
- PSG3 (pregnancy specific beta-1-glycoprotein 3)
- LIMK2 (LIM domain kinase 2)
- MELK (maternal embryonic leucine zipper kinase)

Gene set: CPC006 HCC15 6H-BRD-K28907958-11.1
